Set: LHX2
Species: Homo sapiens
Database: Harmonizome dataset LINCS L1000 CMAP CRISPR Knockout Consensus Signatures
Description: LIM homeobox 2. This gene encodes a protein belonging to a large protein family, members of which carry the LIM domain, a unique cysteine-rich zinc-binding domain. The encoded protein may function as a transcriptional regulator. The protein can recapitulate or rescue phenotypes in Drosophila caused by a related protein, suggesting conservation of function during evolution. [provided by RefSeq, Jul 2008] (NCBI Entrez Gene Database, 9355)
Link: https://ncbi.nlm.nih.gov/gene/9355
Set type: gene perturbation
Association: gene-gene associations by differential expression of gene A following perturbation of gene B
Measurement: gene expression by L1000 assay

Increased expression (250):
SSBP2, IKBKE, CHI3L2, FABP7, MGP, AKR1B10, FABP5, ABLIM1, NRN1, LGALS13, TNFSF10, SPRR3, AGT, CEP15, CRABP1, GATM, ITM2A, DNAJA3, MAL, FHL1, CEACAM5, NTRK2, SERPINA3, BEX1, C1S,
FXYD3, ISG20, SOBP, CHEK2, TAGLN2, LMO3, F3, PADI2, HILPDA, NREP, NEBL, PEX2, PKIA, CXCL12, DUOX2, ZDHHC6, PI3, TSPAN31, KRT13, ACTB, PDIA3, MYBPC1, UQCRC2, EFEMP1, SOX11,
APOC2, TRMT2B, MRPS28, GNAS, GAP43, C1R, NMB, FGF13, HEY1, GLUL, SCD5, PLPBP, RHOBTB3, CEMIP, COG7, BCL6, OXA1L, CD3E, SPARC, SLC5A6, NES, TNFAIP3, CSRP3, CES1, IFITM1,
OPHN1, ASCL1, EMP2, GPRC5A, SOX9, BMP7, ATP1A2, CADM1, OLFM1, DAZAP2, ERAP2, TMEM100, SRSF1, GPM6B, ANXA2P2, DUT, ACKR3, GYPC, COMMD10, UCHL1, MTMR11, NAB1, IFI44L, EDN3, EIF4B,
GGH, SRPX2, SALL2, ATF3, PCLAF, CARHSP1, TGFBI, NIBAN1, OAS1, CLCA4, CXCL8, TMPRSS11E, TOX, HHEX, PRDX2, SNCAIP, ACAT2, ANOS1, RMND1, HSPB8, PTHLH, PDE8B, TRAF3IP2, PTGER4, IL32,
IGFBP5, ENSA, EIF2S2, RUBCNL, LCK, PITX1, PLP1, LTA4H, IFI16, RET, MYL6B, LXN, MAGI2, ID3, FGF1, NDRG2, CLU, SORD, XPO7, S100B, LGALS3BP, WEE1, DCHS1, XIC, SLC4A4,
UGP2, BST2, FIS1, IL13RA2, ERGIC3, HNMT, EMC2, PFDN5, OLFML2A, PRKAG1, RAD23B, RHOH, C3, ARHGAP15, MAB21L2, PTPRN2, SLC2A10, SERPINA1, ZHX2, LY96, RGS1, TSPAN8, IFIT1, OGN, ATP5MC2,
EIF3H, ASH2L, RNASET2, SULT1B1, IFT52, HERPUD1, DEFB4A, LRP4, A2M, CD27, PRMT1, PAN2, RSL1D1, NIPAL2, SPRY2, HIRA, AUTS2, PLA2G2A, RGS10, SDC2, ACOX2, GPC3, PNMA2, FXYD6, LHFPL6,
SLC24A3, PHLDA1, SPATS2L, DDR2, S100A7, CXCL13, TMT1A, ATP5F1C, ME2, HACD1, DOK5, NUP37, SLC2A1, LMO2, GNA13, DDOST, ENTPD1, PRKCQ, GPX2, ETS1, TSPAN6, PTK2, NHERF1, MYO1C, TCF7,
ACSS3, ZNF277, CHGB, KLF4, S100A10, TG, PEBP1, ID1, AP1S1, ARPC5, IL2RG, SLC6A14, SOD3, NPM1, MOXD1, HACD3, LPAR6, RARRES1, MEG3, CYP27A1, NRCAM, PELI2, ROBO1, STK38L, SNHG14

Decreased expression (250):
DEGS1 NFATC3 WDR7 PERP RPS4Y1 MAP7 NVL DSP SLC3A1 SCGB2A1 SCGB1D2 ACSL1 DDAH1 ANPEP SLC39A8 ESR1 GLOD4 NXN HOXB6 SLC1A1 KRT14 FTH1 MYO6 F2RL1 THBS1
GAS6 TBC1D9 CYTIP PIEZO1 CTSV ANXA4 DEFA4 KLK11 TXLNA KLK5 PPP3CA AMIGO2 ANKRD11 TIMM22 PLXNA1 HIP1R SCGB2A2 GRB14 ASRGL1 TMPRSS4 LGR4 HS2ST1 RBM47 HOXC6 PRG2
PRAME COL18A1 CEACAM8 PDGFC TDO2 WDR26 EMX2 ARHGAP29 TGFB1 ARG1 MFAP3L CYFIP2 CLGN NT5E NNMT CTSZ MLPH SLC4A2 JAG2 E2F3 GALNT11 ACSM3 BRD4 MPRIP GAPDH
PDPK1 ZSWIM8 CHKB ZBED1 GADD45A COMP CTBP2 MGLL QPCT VARS1 ATG2A ZNF395 TFF1 CPM ZDHHC11 AMOTL2 NSMF RTN3 OSBPL10 CALD1 LAMB1 SMC1A KLK10 AKAP9 SKIC2
UBR4 FAM149A IGFBP1 PLXNB2 WLS SNRNP200 CA12 DNMT1 CCL13 TMEM131 LRRC15 ITGAM FGFR1 NBPF10 COPG1 ELF4 SEC16A UCP2 FOLR1 JMJD6 ACTN1 NINJ2 VTCN1 DSC1 OSBPL3
ENAH HGD APMAP APOD PCK1 SLC20A1 ESRP2 EPCAM MAD1L1 PTK2B BAG6 GARS1 SLIT2 CCNE1 WT1 ZNF586 ODC1 GOLIM4 FCGR2B STAT3 PSMD2 LAMA5 HERC2 GNA11 PPP1R14B
HLA-DQA1 JUP NOTCH2 DBN1 MYO1D INTS1 MYRF KLF11 FAM50A SLC7A8 SF3B2 PLA1A NINL DGS2 PRSS21 NR5A1 FSCN1 NAXD THAP12 SRPX TM7SF2 RNASE1 TNK2 PLEKHB2 LPCAT1
TNS3 CENPT GNMT TACC3 TXNRD1 MOK HSPA2 BCHE MIOS AGRN AKT1 PRRC2A POFUT2 MGAT4B SOX17 FXYD2 CYP27B1 DYNC1H1 CAPN2 TSPAN12 TBCD EIF3B GSE1 ATP6V0D1 JADE3
PRKCI PRPF4 PDE2A MYH10 LRPAP1 REC8 ISYNA1 TSPAN14 CRISPLD2 PWP2 RAMP1 CCN3 TOMM40 ACTN4 BRD2 DDX21 DPP4 ARHGEF10 S100A12 MCM3AP SNAPC4 ARNT2 PLEC SLC22A1 AREG
PTPN3 HAUS3 ZCCHC14 BICC1 EHF CCDC92 SERPINH1 MMP9 CDR2L STK25 SMTN CKAP4 TPM1 PBLD NUDC VNN1 SNAI2 EREG KLHL2 IRAK1 STX3 GAB2 FAM168B JAG1 RBBP8
